CRCGN015_MCF10A.WT.HP_24H:G20
Homo sapiens, Harmonizome dataset Carcinogenome Chemical Perturbation Carcinogenicity Signatures

2,4-dinitrotoluene 33.0 um perturbation at 24 h in MCF10A.WT.HP (Carcinogenome)

Set type: small molecule perturbation
Association: gene-small molecule perturbation associations by differential expression of gene following small molecule perturbation
Measurement: gene expression by L1000 assay

Increased expression (2):
GFOD1, CHEK1

Decreased expression (5):
RPA3, HEATR1, HAT1, UFM1, ANXA2
